Gene list: CPC006 HA1E 6H-mk-2206-10.0
Species: Homo sapiens
Database: Enrichr library LINCS L1000 Chem Pert
Set type: genes differentially expressed after treatment with a drug or compound
Resource: https://clue.io/

Up-regulated or higher (34):
ARID3B CHRDL1 AKR1A1 CLEC4A CAPN10 CLTA NRTN PKP3 C6orf62 HK1 AKIRIN2-AS1 BIRC2 BHLHE40 SMC1A CCNA2 CACYBP CCT6A ANK2 CAPN1 HIP1R NAXD CA4 HDAC6 NOTCH1 ALOX5AP
NRSN2 DPT CRISP1 ADAM11 CASP6 PTK2B COL1A1 APRT TFDP1

Down-regulated or lower (8):
ADCK2, AHNAK, ARHGAP15, ARID5B, EML3, KCTD12, RGS2, TIMM9
